Organism: Homo sapiens
Source: Harmonizome dataset Carcinogenome Chemical Perturbation Carcinogenicity Signatures
Set type: small molecule perturbation
Association: gene-small molecule perturbation associations by differential expression of gene following small molecule perturbation
Measurement: gene expression by L1000 assay

Increased expression (22):
IKBKE, MLLT11, JADE2, CXCL2, INPP4B, NUDT9, P4HTM, PPARG, ZFP36, TIAM1, RRS1, SLC75A1, SSBP2, PIH1D1, CYCS, FPGS, NPDC1, PLSCR3, TNIP1, NOSIP, SFTPB, LRRC8D

Decreased expression (20):
- FAIM (Fas apoptotic inhibitory molecule)
- CASP7 (caspase 7)
- CD320 (CD320 molecule)
- IARS2 (isoleucyl-tRNA synthetase 2, mitochondrial)
- MRPS2 (mitochondrial ribosomal protein S2)
- DDX3Y (DEAD-box helicase 3 Y-linked)
- LDHD (lactate dehydrogenase D)
- NGRN (neugrin, neurite outgrowth associated)
- ICAM3 (intercellular adhesion molecule 3)
- RFC2 (replication factor C subunit 2)
- CLIC4 (CLIC family member 4)
- STAT1 (signal transducer and activator of transcription 1)
- ST6GALNAC2 (ST6 N-acetylgalactosaminide alpha-2,6-sialyltransferase 2)
- NR2F6 (nuclear receptor subfamily 2 group F member 6)
- H2BC6 (H2B clustered histone 6)
- TSKU (tsukushi, small leucine rich proteoglycan)
- TLR1 (toll like receptor 1)
- PINK1 (PTEN induced kinase 1)
- ANGPTL2 (angiopoietin like 2)
- H1-10 (H1.10 linker histone)

Set: CRCGN008_HEPG2_24H:O12
beta-carotene 0.63 um perturbation at 24 h in HEPG2 (Carcinogenome)
